LAYN
Homo sapiens, CM4AI KOLF21J CRISPRi Gene Perturbation Atlas, Harmonizome

Up-regulated genes (216):
CFAP210, GCSAM, A1CF, NPHP4, CYTH1, ERMN, MZB1, GNAT3, SSC5D, TNFRSF25, GHRHR, SMIM35, TLR2, PRKN, TM4SF1, ADCY4, FBXO47, LRRC10B, ANXA2R, APOH, KLHL1, TMEM176B, PRRX1, KCNJ2, DKC1,
SNAI2, BCAP29, ZNF541, LY6L, CFP, ZC3HC1, FCN3, GIPR, NCOA5, PTPN1, CREG2, ULBP1, CATSPER3, SLC23A3, TRADD, CCN3, MROH5, NDRG1, ASIC4, F2, TNNI1, SMIM43, SLC26A4, LAMA5, GPRC5D,
MROH8, DNAH8, KCNA6, ZNF230, SLC4A1, IGIP, SMIM5, LOC124909439, SEMA5B, EVPL, HOMER1, ZGLP1, CMPK2, TNFRSF14, MEI1, OR2AP1, IRX4, CACNG3, ARHGAP8, MRPL53, STARD13, PROZ, CCDC38, CX3CL1, IL17B,
LOC114841035, ZSCAN4, RPEL1, MLC1, CARD16, GPR83, ANG, KLHDC1, TWSG1, GALNTL5, SIM1, RASL10A, VPS37B, TMEM275, MEIOB, ELOVL2, HSPB8, SLC26A1, RORC, C1RL, ANKRD7, UVSSA, VWA3A, BRMS1, AKR1D1,
F11, OAZ1, PSME3, CDCP2, CD8A, IL15RA, DNAAF19, HP, CFAP54, GH2, GALP, FAM89A, ZNF835, GGTA1, GFAP, GH1, BLNK, XKR3, HFE, CLCF1, FAM13C, ACP3, PLA2G5, RIPPLY2, GADL1,
TNS4, SLCO1C1, STOML3, ASPA, PSMA8, ACSM1, GATA3, BDKRB1, SLC31A2, RANBP3L, ADAMTS14, GLYCTK, RNF216, LMNA, BTNL9, SERPINB1, S100G, MEX3B, C5orf46, LRTM3, OAT, PTH, GNAT2, GRB2, GJC2,
KRT222, C17orf78, GTF2H3, PRMT2IP, CRYBB3, CDH5, NUTM2B, LRCOL1, TBX10, TMEM196, IL36B, TMEM179, COL17A1, GPR18, TMEM235, NAA30, CT47B1, SMIM17, SAMD11, SLC22A14, MRPL3, CDKL4, PLEKHG7, DNAH17, SLC17A3,
CAPN14, CASP3, TMPRSS4, MBNL2, CYBB, PRELID3A, MSMP, EFEMP2, RAPGEF2, TM4SF19, ITGBL1, DLK2, MYOZ2, OSTN, CD79A, MAGEA4, ACTR2, UTS2R, ZC3H11D, VN1R1, FGF7, NME5, YY1, TMEM151A, ITM2C,
TMEM86B, POLR2J2, MBP, CST4, ISLR2, TSPAN16, WDFY1, APOA5, ROBO4, DSG1, RAB6B, RPL3L, DNAJC5G, TSSK1B, CERS3, LOC124900192
